# estradiol-5955

Organism: Homo sapiens
Source: Harmonizome dataset CMAP Signatures of Differentially Expressed Genes for Small Molecules
Set type: small molecule perturbation
Association: gene-small molecule associations by differential expression of gene following small molecule perturbation
Measurement: gene expression by microarray

Increased expression (98):
CDH6, PIP5K1A, CBL, MAPK1IP1L, DIO2, TUBGCP2, ARVCF, CD8A, ATN1, ZNF862, CXADR, BIRC7, PIGC, NR4A2, LEFTY2, MAN1A2, COL6A3, BAIAP3, MVB12B, POLL, STK38L, STK3, ZNF227, MORN1, ARHGEF11,
LOXL3, CFLAR, PDE12, DOCK6, SLCO3A1, LIME1, CDC25A, ZCCHC14, ESR1, GPM6B, DTNA, INPP4A, COL21A1, ULBP2, TFG, SPAG8, NF1, ITGA6, TBC1D5, MAP1B, TRIM3, DUSP6, ZNF589, RCHY1, LMAN1,
GPD2, TMEM242, HHAT, PCDHB13, MED18, CCN3, GPR3, ABHD2, QKI, ST8SIA3, ZFP36L2, STRN, DVL2, BEGAIN, WNK1, NCAPH2, CD22, PIK3CD, PAPPA2, MLX, FMOD, TAF9B, COL5A1, ZDHHC14, SECTM1,
POU2F2, F12, SIGLEC7, LAMP1, PATZ1, LAT2, RNF6, SLC12A8, SLC25A40, CDKN1C, STAG3L4, RASGRF1, TTLL1, KLF7, FABP7, PCNX1, IRF5, MAX, SCARB1, ARL4C, LINC00312, SH2B1, PTCRA

Decreased expression (96):
ABCC2 ADAP2 AHNAK2 ALS2CL AMH ANXA1 ASIC2 ATP10D B3GNT4 BTBD8 C1orf159 CARD9 CCL22 CD53 CFAP45 COLEC11 DAPK2 DAPP1 DDX54 DMTN DNAH17 DNALI1 DNMT3A DPY19L1P1 DTX2
ECEL1 EPX F2R FAM131A FGD1 GPC3 GPRC5D GRM2 H1-6 HCAR3 HTR1D IL12RB1 KCNE2 KCNN1 KCTD17 KIAA0319L KLRF1 LHX3 LIN7A LMTK1 LOC157562 LOC202181 LPAR3 MACF1 MAP1S
MAP3K8 MEFV MMRN2 MX1 NFE2L3 NHERF2 NKX3-2 NNAT NOTCH4 NPHS2 NT5M ODAD2 OR7E156P PALM PGP PLA2G2A PLA2G4C PLEKHF1 POMT2 POU5F1B PYCR3 RGS2 RNF126P1 RORC RPL13P5
S100A9 SCAMP3 SDC3 SGCG SH3TC1 SLC14A1 SLC25A23 SLC43A1 SSTR5 TAF13 TMA16 TMPRSS6 TRABD TRANK1 TRAPPC11 VAX2 VEZT XYLT1 ZNF286A ZNF510 ZNF747
